Organism: Homo sapiens
Source: Enrichr library LINCS L1000 Chem Pert
Set type: genes differentially expressed after treatment with a drug or compound
Resource: https://clue.io/

Up-regulated or higher (88):
ABAT, ACOT9, ADD3, ALB, ATF5, AURKA, BNIP3, BTG1, BUB1, CA2, CALM1, CCDC85B, CDC20, CDKN1A, CDR2, CENPE, CERK, CKS2, COCH, COL4A5, COQ8A, CXCL1, CXCL2, CXCL3, CXCL5,
CXCL8, DEPDC1, DMTF1, E2F2, EEF1A2, EGR1, FGA, FGB, FZD7, GAL, GALNT3, GPM6B, H2AC6, H2BC5, HERC5, HMG20B, HMMR, HP, HSPA2, ID1, IFI6, IGHM, IGKV4-1, IKZF1, ISYNA1,
ITGA6, JCHAIN, KDM3A, KIF14, KNG1, KPNA2, LAMB1, LAMP3, LTF, MFSD12, MYB, MYBL1, NEBL, NELL2, NOSIP, NR4A2, ORM1, PIK3R3, PLA2G2A, PLK1, PNP, RBBP6, RHOF, RSRP1, SAT1,
SEPTIN6, SERPINA3, SPOCK2, STAT3, STK10, TBX2, TOB1, TRAPPC3, TSPAN13, TXNIP, WIPI1, YKT6, ZC3HAV1

Down-regulated or lower (87):
RNF167, THBS2, HLA-DQB1, SPP1, CBR3, IGFBP3, KRT18, WNT5A, COMT, COL3A1, ABLIM1, MLLT11, MCM2, IGF1R, ENPP2, YBX3, MPZL2, IFRD2, TLCD3A, NREP, TARP, NNT, CSRP1, TMEM176B, MAFB,
DMD, ALDH3A1, PDLIM2, NLGN4X, POSTN, DPYD, CNN1, SFN, NIBAN1, CCNB1IP1, NUPR1, MAP1B, DEPP1, CAPN2, BEX3, MCM3, SULF1, FAIM, SLC7A1, TOX, GPM6A, CDC42EP3, EDN1, FRY, DPYSL3,
RGS5, AMIGO2, KRT7, EFEMP1, PLN, GNAS, NMU, CCL2, OLFML3, PNMA2, RTN1, ARID5B, DCLK1, PSPH, GLIPR1, RPL10, PDGFD, SAMD4A, STS, CST3, AQP3, PARP2, SORBS2, SMPDL3A, LRIG1,
POLE2, ANXA4, SFTPA2, IFITM3, AKT3, HOXB2, PEA15, MCM5, FGF13, SERPINB2, ANXA1, CALD1

Set: LJP006 HS578T 24H-BI-2536-0.12
